Definite Astrocyte-Enriched Genes PMID18171944
Homo sapiens, Enrichr library HDSigDB Human 2021

Study: PMID:18171944
Set type: gene signatures collected for Huntington's disease research
Resource: https://www.hdinhd.org/

Genes (185):
HAPLN1, CBS, MERTK, SLC13A3, KLF15, TNC, GJA1, ASPH, NTSR2, FJX1, CTH, TMEM47, SLC27A1, SLC1A3, PDZPH1P, BMPR1B, TLR3, CYP2D6, TMEM51, HSD11B1, CYP4F3, IL33, FOLH1B, NRARP, MMP14,
GJB6, TNFAIP8, GDPD2, GSTM1, PDLIM4, PLA2G7, SULT1A4, FAM181B, SOX9, ALDH1A1, PAX6, HTRA1, CEP128, FBXO2, STK17B, ENTPD2, DDAH1, GRIN2C, LXN, AMOT, IGDCC4, GSTM2, GRM3, SLC1A4, PRDM16,
ADHFE1, FZD2, ID3, GSTM5, F3, SMO, CROT, PREX2, PBXIP1, ARHGEF26, MYORG, CBR3, MLC1, EGFL6, CCDC80, FAM107A, PHKG1, EMX2, GLIS3, LCAT, ACSS1, SULT1A2, SULT1A1, TRIM9, NR2E1,
ID4, ATP1A2, EZR, SERPINF1, ACSL6, CYP4F11, SERHL, SLC39A12, MYOC, SLC15A2, RSPO1, S1PR1, LGI4, BTBD17, DMP1, SCARA3, THBS4, GLI3, GFAP, SDC4, ITGB5, P4HA3, VCAM1, SLC4A4, PDK4,
EVA1A, TFCP2L1, AXL, ABCD2, APOE, HES5, PRKD1, CLU, SLC30A10, CLDN10, FGFR3, TNFRSF19, DIO2, LRIG1, EGFR, ELOVL2, FMO1, MAMDC2, GLDC, RBPMS2, SERHL2, SLC13A5, SLC14A1, SELENBP1, NAT8,
CYP4F12, THRSP, ACSBG1, PRODH, FXYD1, RFX4, OAF, PLCD4, SLC7A2, PDPN, PM20D1, SLC7A10, NAPRT, AQP4, TTPA, PPP1R3D, MFGE8, ALDH1L1, ACOT11, EPHX2, PAPSS2, EMP2, TLCD1, FKBP10, NAT8B,
FAM20A, NDP, KCNE5, CD38, AIFM3, SLC1A2, CYP4F2, PPP1R3G, CYP7B1, ADORA2B, AOX1, MGST1, ALDOC, AGT, PPP1R3C, IGSF1, FGFBP3, CYP2D7, CYBRD1, MYOM3, DAPP1, ETNPPL, PRSS56, FOLH1, SOAT1,
CHRDL1, CEBPD, SLC25A18, HOPX, SULT1A3, LONRF3, CYP4V2, RGS20, PLA2G3, BAALC
